Organism: Homo sapiens
Source: Harmonizome dataset CM4AI KOLF21J CRISPRi Gene Perturbation Atlas
Set type: gene perturbation
Association: gene-gene perturbation associations by differential expression of gene A following perturbation of gene B
Measurement: gene expression by RNA-seq

Increased expression (272):
ADH1A, MISP, CRYGN, PRDM6, MYO16, LGALS2, PGBD4, ATP1A4, RTP3, ABCA4, C15orf62, SHD, KYNU, F2, TAL2, SPINT3, TRPV2, SFTPB, ABCG4, PTGER3, CSAG3, GLRA3, SPP2, MLANA, GPAT2,
KIAA1755, SHISA3, TMPRSS7, TGM6, SLCO1C1, A1CF, CCNO, SYTL4, APOBEC3H, RSPH4A, CHAD, PSTPIP1, MS4A12, VPREB3, ARMCX5-GPRASP2, LY6H, MYL10, PRSS22, HRG, CD22, ACADL, SRPK3, CD36, CD34, CEACAM8,
SCNN1G, AWAT1, PCDHA2, ACTL8, MTMR11, P2RY8, C3, C7, UPK3B, ELF4, ZNF285, ABCC9, PCDHA5, PIWIL3, LGALS7B, PDE1B, OVOL3, C1QL3, IFIT1B, CXCL14, CATSPER3, CBLN3, SCN10A, CLIP4, ERVFRD-1,
IL1R1, BTN3A3, RIMBP2, GJB5, GJB1, KCNJ8, KCNJ9, KCNJ4, LTA, PLCH2, DMRTC1B, SULT1A4, SSTR1, HES3, TNNI1, TXLNB, CHADL, FGF21, OR2D2, AKR7L, SCG2, SLC46A3, ANKRD22, ASIC3, AKR1C2,
RSPO2, AQP1, SPINK9, FBXO47, PCDHA11, CFAP47, UTS2B, DYNLT5, PTPN22, GREP1, RPS21-DT, CRYBA4, TG, SFRP5, C20orf204, ITPRID1, H2BW1, TEX11, COX6A2, GSTT4, DRD5, GSG1L2, ISL1, CHI3L2, MYMK,
ZC3H12D, EPHA5, HTR1B, DRC1, SYT5, ZPBP, ZNF831, BTG4, RIIAD1, COXFA4L3, LRTM3, CFI, ITGAM, GBX1, ZC3H11C, GPR61, GPR62, IZUMO1R, NKX6-1, IGIP, LY6S, SERPINB3, PLA2G2C, OR2I1, SKA3,
ITGAL, TDRD10, PATE2, FMO1, TMEM150B, KRT86, KRT17, CXCL13, STAB1, ROPN1L, OTOF, PCDHGB1, A3GALT2, ENDOU, FNDC9, PRSS50, DEFB134, CYP4Z1, MT1A, MST1, TAF9B, AOC3, ABCA10, TBC1D21, KMO,
WDR74, DAND5, CCDC154, WFDC9, HPX, SMIM38, GRK7, BTNL9, C11orf96, CRYBB3, PKHD1L1, CDHR2, FAM163A, PLAAT4, ERFE, OR56A4, ZNF703, SMKR1, TMEM132D, MRGPRE, CCL27, GMCL2, RFPL1, HAMP, NIM1K,
TAF8, PTH2R, NDNF, TFPI, OSTM1, VASN, ZSCAN5A, BAZ2B, SART1, SLC33A2, PANX1, HIP1, AHI1, ZNF227, CNOT1, POLR1H, VEZT, DUSP23, SRP72, IQSEC3, DRC4, LRRC26, CDKL4, SGSM2, TRAFD1,
PYROXD2, TSLIG1, TOPORS, MET, HIC1, KCNH4, TMEM86B, CLTA, MAP3K13, CBX3, ADAM12, ABL1, RASIP1, COL4A6, WDHD1, SNIP1, PDK1, NET1, MAD1L1, AMIGO2, SLITRK4, OR3A2, LRP2, TOM1L2, TMEM116,
PABPC5, PCDH9, SIAH3, TMEM14C, ELP2, LIN7C, BLTP3B, RBFOX2, ENTPD7, INAFM2, XRCC3, SPTLC2, LINGO1, TMEM9B, YDJC, STAT5A, AIMP1, TMSB15B, LHFPL5, PARD6A, KDM4C, BBC3

Decreased expression (125):
SFN, NT5E, CACNA1F, VSTM2B, SLC25A24, SSUH2, MST1R, PPP1R3B, LGI2, PMP22, CASS4, COMMD8, ZNF600, PIM2, ANGPTL1, LOC114841035, GRIN2C, RNASE1, DISP2, RDH16, ARGFX, GPNMB, BAAT, POU2F3, PABPC1L2B,
TMEM179, NKX3-1, LBHD1, STKLD1, ADAMTS9, CX3CL1, PKD1L1, SH2D7, CSMD3, C11orf86, FBLN7, DDC, KLK14, SVOP, C17orf107, MXRA5, ZNF750, NMBR, ADCY10, ABCG8, GCNT3, PHOSPHO1, TSHZ2, OSTF1, TMEM62,
PILRB, DERL2, SNX22, BTN3A2, ELAVL2, ODAD4, PPP2R5B, UTRN, ELMOD1, CILP2, TMEM130, ZNF177, MLXIP, CCDC157, PPP6R2, PDE5A, TNIP1, BBS10, HNRNPDL, RAVER2, BNIPL, NOX4, THOC1, ZNF665, TRAK2,
SKA1, CTU1, WWTR1, PPT2, SELENOO, TRABD, TMEM87A, RPUSD1, GBA2, SULT1C4, MRPL12, CUZD1, ARAF, PCSK1N, SNX27, SEC61A1, SNX25, FHOD1, SFT2D3, DCAF7, TPI1, URB1, LACTB, PYGL, NPIPB6,
PLCL1, TRIM58, EFEMP2, PTPRR, CR1, NBPF20, RAD23B, PAN2, RAB34, HEXA, VRK3, RAP2C, CMSS1, SLC22A2, UBE2J1, COCH, EPB41L1, LYRM1, SNAPC4, ITGB5, DPY19L1, GNG3, ZNF551, TUG1, CDK6

Gene list: MTHFSD
methenyltetrahydrofolate synthetase domain containing.  (NCBI Entrez Gene Database, 64779)
